Organism: Homo sapiens
Source: Harmonizome dataset Tahoe Therapeutics Tahoe 100M Perturbation Atlas
Set type: drug perturbation
Association: gene-drug perturbation associations by differential expression of gene following drug perturbation
Measurement: gene expression by RNA-seq

Increased expression (100):
TOP2A, FTL, MT2A, RPL21, RPL23, MT1X, HAS2, KLF6, YBX3, HSP90AA1, CENPF, RPL18, PLK2, PFN1, STAT1, MYL12B, ARRDC3, CAV1, MT1E, MAP1B, TPI1, CCNL1, CSDE1, UAP1, ZFP36L1,
HSP90AB1, MDM2, ELL2, HILPDA, ARL6IP1, TMEM87A, BSG, ASPM, SYAP1, JUN, SREK1IP1, CD109, TUBB, TMBIM6, BLZF1, DCBLD2, FOS, HMGN5, PPP3CA, KIF2C, NOCT, CBX3, TNNC1, SUGCT, NKD1,
KDELR1, CDK17, PLIN2, FOSB, KIF18A, TAFA2, TBK1, SS18, SGO2, CITED2, ATP5F1E, ARF4, DENND1B, IFITM3, SMIM44, GLIPR1, PHLDA1, PCCA, RARB, RPS4X, SPRED2, MTHFD2, TPX2, NUSAP1, PMP22,
KISS1, TET3, NRG1, SPAG16, WEE1, AKAP13, GNB2, TSC22D1, ID1, SERPINE1, TBC1D23, ERGIC2, USF2, CCDC34, CCNK, YWHAG, TXNIP, HACE1, SKAP2, NME7, CEP290, OSER1, ECT2, BCL2L14, G2E3

Decreased expression (100):
GAPDH, DTNA, AKAP12, VIM, HSP90B1, EXT1, RPS6, ACTG1, EFNA5, PRKG1, PTMA, PHACTR1, KIAA1217, LSAMP, HSPA5, ADAMTS6, PTPRG, TPT1, USP34, PTK2, ASPH, PKM, RUNX1, EEF1A1, EIF1,
CDH13, RPL38, MYO10, RPLP1, SLC8A1, PLOD2, RPL35A, SAMD4A, PABPC1, IGF2BP2, DSCAM, AHNAK, LIMS1, PLEKHA5, RPS23, KIAA1549L, TPM4, SAMD3, RPL37A, TM4SF1, RPS2, MAPKAP1, MACF1, PGK1, KDM3A,
LIMCH1, ERRFI1, CALD1, RPL31, EEF2, RPS13, RPS29, KCNMA1, APP, RPS20, NAV1, RPL11, RABGEF1, RPL8, TEAD1, HNRNPA2B1, RBMS3, RPL7A, MAP3K20, ENKUR, NALF1, RPS10, LDHA, DST, HSPA8,
PRKCE, MYH9, RPL4, RPL5, PICALM, KPNB1, RPS27A, GPC6, AGAP1, TAF15, CXCL8, SPAG9, RPL13A, RPS25, P4HB, CDK6, SIPA1L3, HNRNPU, MAP4K4, TLE4, BRD2, RPS11, HIVEP2, ITGB1, ANTXR2

Gene list: Gallic acid (hydrate)_LOX-IMVI
Gallic acid (hydrate) perturbation in LOX-IMVI cell line (Tahoe Therapeutics)
